Organism: Homo sapiens
Source: Enrichr library LINCS L1000 Chem Pert
Set type: genes differentially expressed after treatment with a drug or compound
Resource: https://clue.io/

Up-regulated or higher (26):
ABAT FBXL12 SNHG32 SLC39A8 SELENOP PSCA RGS5 MME CSGALNACT1 IFITM3 PER1 ZSCAN18 FGG ZNF274 HSD17B11 PSD3 IFITM2 RGCC MAL BASP1 COL3A1 GREM1 IFITM1 EIF4EBP1 PHGDH
EVI2A

Down-regulated or lower (25):
- SOX17 (SRY-box transcription factor 17)
- LAMP5 (lysosome associated membrane protein 5)
- FOS (Fos proto-oncogene, AP-1 transcription factor subunit)
- GPRC5B (G protein-coupled receptor class C group 5 member B)
- OPN3 (opsin 3)
- GATA6 (GATA binding protein 6)
- FABP7 (fatty acid binding protein 7)
- STK17A (serine/threonine kinase 17a)
- FGFR3 (fibroblast growth factor receptor 3)
- SNX10 (sorting nexin 10)
- NLRP2 (NLR family pyrin domain containing 2)
- LOC100505650
- PLK1 (polo like kinase 1)
- SPRED2 (sprouty related EVH1 domain containing 2)
- SFRP1 (secreted frizzled related protein 1)
- PLXNA2 (plexin A2)
- AUTS2 (activator of transcription and developmental regulator AUTS2)
- KIF20A (kinesin family member 20A)
- SH3YL1 (SH3 and SYLF domain containing 1)
- KCTD12 (potassium channel tetramerization domain containing 12)
- GALNT6 (polypeptide N-acetylgalactosaminyltransferase 6)
- NPTX2 (neuronal pentraxin 2)
- DTL (denticleless E3 ubiquitin protein ligase adapter)
- RAD51AP1 (RAD51 associated protein 1)
- VGLL4 (vestigial like family member 4)

Gene list: LJP007 HCC515 24H-sutent-0.37
